Organism: Homo sapiens
Source: Enrichr library LINCS L1000 Chem Pert Consensus Sigs
Set type: genes differentially expressed after treatment with a drug or compound
Resource: https://maayanlab.cloud/sigcom-lincs/#/Download

Up-regulated or higher (247):
ABCC3, ACBD3, ADM, AGR2, AGTR1, AKAP12, AKAP9, AKR1B1, ALOX15B, ALOX5, AMIGO2, AMOTL2, ANXA1, ANXA2, ANXA4, ARHGAP29, ARHGEF2, ASAP2, ASL, ASPH, ATP8A1, ATP9A, AXL, AZGP1, BACH1,
BASP1, BAZ2B, BET1, BIK, C2CD5, CASD1, CBLB, CCL20, CCNG2, CD38, CD55, CD9, CDC42BPA, CDK14, CDKN1B, CDKN2A, CHIC2, CHMP4A, CHST2, CLDN4, COCH, CPM, CSGALNACT1, CST1, CYP51A1,
CYTH1, DACT1, DDAH1, DDIT3, DEPP1, DGKD, DHRS3, DKK1, DMTF1, DOCK4, DOCK9, DUSP4, DUSP5, DUSP6, E2F2, EDN1, EFEMP1, EHD2, EIF1AY, EIF4A2, EMP1, ENC1, EPHA2, EVI2A, EXOC1,
EXT1, FADS1, FBN2, FBXO34, FDFT1, FN1, FOSL1, FRYL, FST, FTH1, G0S2, GADD45A, GADD45B, GALC, GATAD1, GDF15, GLRX, GNG11, GPRC5A, GSAP, GZMA, HBP1, HDAC9, HERPUD1, HHEX,
HLA-DQA1, HMGA2, HMGB2, HMGCR, HMGCS1, HNMT, IER3, IGF1R, IGF2BP3, IL6, INHBA, INSIG1, IRS1, IRS2, ITGA3, ITGAV, JADE2, JUN, JUND, KCNAB1, KCNN4, KDM5D, KIF13B, KLF11, KLF2,
KLHDC2, KLRK1, KRT18, KRT19, KYNU, LCN2, LDLR, LDOC1, LGALS3, LIF, LPIN1, LXN, MAFF, MET, MLPH, MMD, MMP9, MNT, MOAP1, MSMO1, MYC, MYOF, NAMPT, NAV2, NID2,
NOP53, NPC1, NPC2, NR4A1, NT5E, OPN3, OSBPL10, PDP1, PEG10, PHF20, PHLDA1, PHLDA2, PLAT, PLAU, PLAUR, PLK2, PNMA2, PPP1R15A, PTGS2, PTPN12, PTPRE, PTX3, RALGDS, RAP1GAP, RAP1GAP2,
RAPGEF2, RASA1, RELB, RGS17, RIN2, RND3, RNF19B, RNMT, RPS4Y1, RSRP1, RTN1, SAT1, SC5D, SCD, SDC4, SEMA3C, SERPINA1, SERPINB2, SERPINE1, SINHCAF, SIRT1, SLC16A6, SLC20A1, SLC25A13, SLC2A6,
SLC35F2, SLC38A2, SLCO4A1, SMAD3, SMPDL3A, SMURF1, SMURF2, SPRED2, SPRY1, SPRY2, SPRY4, SQLE, SQSTM1, ST6GALNAC5, STC1, STX1A, TBC1D9, TBX3, TFPI, TFPI2, TGIF1, TGM2, THBS2, TIMM9, TIPARP,
TM4SF1, TMEM243, TMSB15A, TNFRSF11B, TNFRSF21, TNIP1, TNS3, TOM1L1, TRIB2, TSC22D1, TSPAN4, UPP1, UXT, VEGFA, VEGFC, WDR45, XYLT1, ZBED2, ZEB2, ZNF217, ZNF532, ZNHIT3

Down-regulated or lower (248):
A2M, ACAA1, ACKR3, ADA, AGT, AKR1C3, ALDH18A1, ALDOB, ALDOC, ANXA6, AQP3, ARHGEF40, ARL3, ARL6IP5, ASCL1, ASPN, ATP1A1, ATP1B3, ATP2B4, ATP5F1B, ATP5F1C, ATP5MC3, ATP6V0E2, B2M, B4GAT1,
BAG2, BCHE, BDH2, BEX3, BLCAP, BMI1, BST2, CA2, CALML3, CAPN6, CAPRIN1, CBR3, CCR7, CD53, CD93, CDC123, CDC25A, CDK2AP1, CHEK1, COL15A1, COL3A1, COL4A5, COX5A, CRYAB, CSTA,
CTTN, CXCL10, CXCL12, CXCL14, CYP26B1, DACH1, DAG1, DDIT4, DSC3, DSG1, DSG3, DSP, ECI2, EIF4G1, ELAVL1, EMX2, FABP5, FAH, FAM162A, FASTKD5, FBLN5, FGF9, FGFR1, FGFR3, FKBP5,
FOXC1, FYB1, GAD1, GAS1, GASK1B, GATM, GBA3, GBP1, GPM6B, GSTA1, GSTA4, HACD3, HERC5, HEY1, HLA-B, HLA-C, HLA-F, HLTF, HOXC6, HS2ST1, HSDL2, HSPA14, HSPA4L, HSPD1, IDH2,
IDH3A, IFI27, IFI44, IFI44L, IFIT1, IFITM1, IKZF1, IL11RA, IMPA2, INPP5A, ISG15, ITM2C, KAZN, KIF20A, KIF5B, KPNA2, KRT1, KRT10, KRT13, KRT16, KRT5, KRT6A, KRT6B, LAGE3, LAPTM4B,
LCP1, LEF1, LGALS3BP, LPL, LTB, LY6D, MAGEA6, MAP2K6, MAPKAPK2, MATN2, MCM10, MECOM, MEOX1, MFAP2, MFAP4, MGP, MIA, MLEC, MMP12, MOXD1, MPC1, MRPL35, MSRB2, MSX1, MTCH2,
MX1, MXRA5, MYBL2, MYCBP, MYCL, MYL9, NAT1, NDUFS3, NFATC3, NOLC1, OSR2, P4HB, PARP2, PBK, PCP4, PDHX, PDSS1, PDZK1, PEBP1, PEX3, PFN2, PGAM1, PGM1, PI3, PIK3C2B,
PIK3R3, PITX1, PLEKHB1, PLK1, PPP1R3C, PRDX2, PROM1, PRPF19, PRR7, PSAT1, PXMP2, RAB11FIP1, RANBP9, RBBP7, RBP1, RCAN1, REEP1, REG3A, RHCG, RHOBTB3, RNASET2, RPP38, RPS6KA1, RRS1, RSAD2,
RUNX3, S100A2, S100A7, S100A8, SDC2, SELL, SEPHS2, SERPINA3, SERPINB3, SERPINB4, SERPINB5, SERPINF1, SESN1, SFN, SHCBP1, SLC2A5, SLC7A6, SMAD1, SMARCD2, SOSTDC1, SPAG6, SPINK5, SPON1, SPON2, SPRR1A,
SPRR1B, SPRR2B, SPRR3, SRGN, STAT1, SUB1, TAP1, TDG, TDO2, TENT5A, TFDP1, TMED9, TMEM45A, TNFSF10, TPD52L1, TRIAP1, TSPAN13, TUBB2A, TYRP1, U2AF1, UGT2B17, ZC3HAV1, ZIC1

Gene list: JW-7-24-1
